Phenacetin-619 mg/kg in Corn Oil-Rat-Kidney-3d
Rattus norvegicus, Enrichr library DrugMatrix

Set type: genes differentially expressed in rat or human cells and tissues after a compound
Resource: https://ntp.niehs.nih.gov/drugmatrix/

Up-regulated or higher (281):
Abcb10, Abcc1, Abcc4, Abi1, Acp2, Acsl1, Acvr1c, Adap2, Add3, Adipor2, Adora3, Agtrap, Ahdc1, Ak3, Akr7a3, Alb, Alcam, Alpk3, Ankra2, Anp32a, Apoc1, Arhgef12, Asic3, Asxl1, Atp2b1,
Atp6v1a, Atp6v1c1, Atrx, Avpr2, Baat, Bach1, Banf1, Bckdhb, Bcr, Bmpr1a, Bmpr2, Brd2, Ca2, Camk2g, Camk2n1, Capn15, Casr, Cavin1, Ccdc86, Ccnt2, Cd47, Cdc42, Cdc50a, Cdk19, Cdkn1c,
Chd7, Chst10, Cideb, Cisd2, Clcn1, Clic2, Clp1, Cnot7, Copz1, Cpd, Cpne3, Creg1, Csde1, Ctsl, Cul3, Cxxc5, Cyp26b1, Cyp2c6, Cyp51, Dapk1, Dcn, Ddx24, Ddx6, Desi2, Dgkg,
Dkc1, Dnajc3, Dusp2, Dyrk2, Ednrb, Eif3a, Enpep, Enpp1, Eps8, Erg, Espn, F5, Faap24, Foxa3, Fst, Fyttd1, Galm, Galnt2, Gapvd1, Gclm, Gda, Ghdc, Gldc, Glod5, Glul,
Glyatl2, Gpatch8, Gsta2, Gstt3, Hao2, Hip1, Hmga2, Hp, Hrg, Hspa5, Id4, Igfbp3, Igfbp5, Il6st, Inhbe, Ints13, Ipmk, Irf2bpl, Itm2c, Jmjd1c, Kdm5b, Klf4, Klf6, Klf9, Klhl42,
Kmt2e, Kmt5a, Kti12, Lamp2, Lman1, LOC682217, Loxl2, Lrp6, Macrod1, Maf, Mag, Magt1, Man2a1, Map3k12, Mapre1, Marcks, Mau2, Mecom, Med1, Med19, Mef2a, Mgat3, Mmp2, Mpp1, Mrpl18,
Mrpl43, Mrpl45, Mrps5, Mrps7, Msi2, Msl2, Mtdh, Mterf4, Mtmr9, Mxd4, Myo9b, Nf1, Nfib, Nlgn2, Nptxr, Nr2f2, Nsmaf, Nup214, Oxr1, P4ha1, Pabir1, Paics, Palm2akap2, Pals1, Papola,
Papolb, Pcmtd2, Pdia3, Pdlim5, Pdpk1, Pecr, Pgap2, Pgap6, Pigr, Plpp3, Popdc2, Ppargc1a, Ppp1r1a, Ppp3ca, Ppp4r3a, Prelid1, Prkaa2, Prlr, Prodh2, Prph, Psma4, Psma6, Psmd4, Pts, Pum1,
Pxmp4, Qki, Rab8b, Rabl6, Rai14, Rasa1, Rassf5, Rbm25l1, Rbms3, Rbsn, Rcor1, Rfc5, Rnf166, Rnls, Rpp14, Rpp25l, Rps8, Sars1, Sc5d, Scn4a, Secisbp2l, Serpini2, Sert1, Sertad2, Sfxn5,
Slc22a12, Slc25a30, Slc4a1, Slc4a4, Smad5, Spon1, Spop, Spp2, Srrm2, Stat3, Stt3b, Stx7, Dst, Syt17, Tacr1, Tceal9, Tcf4, Tdrd3, Tln2, Tmed7, Tmed9, Tmem263, Tnf, Tnpo3, Top1,
Tor1aip1, Trappc5, Trio, Tsc22d4, Tsn, Tspyl4, Ttc9c, Txnip, Ube2b, Ube2g1, Umod, Usp7, Utp3, Uty, Vapb, Vdr, Vps51, Wbp1l, Wdfy1, Wdr37, Wipf1, Wsb2, Xylb, Ybx1, Yme1l1,
Zbtb7a, Zcchc7, Zdhhc20, Zeb1, Zfp462, Znrf1

Down-regulated or lower (319):
Btf3, Cotl1, Plpbp, Haao, Cycs, Rps19, Calml4, Sar1b, Calm3, Prdx2, Bri3, Cela1, Cisd1, Oxa1l, Pgk1, Anpep, Mrpl53, Srsf11, Fuom, Tgm2, Arf4, Rbis, Rab17, Dek, Slc37a4,
Nedd4, Sod1, Atp5pb, Rhoc, Hadh, Maf1, Nat8f3, Hsbp1, Cndp1, Ezr, Rps10, Wdr83os, Cx3cl1, Atp5f1d, Ndufa10l1, Pfdn1, Bkgd, Calb1, Pcbp1, Grhpr, Mesd, Rnf5, Gatm, Tspan3, Cmbl,
Slc22a1, Pbld1, Plbd2, Rpl39, Fmc1, Tns1, Sptbn1, Msrb1, Col6a3, Fh, Nfe2l2, Vps29, Rpl29, Atp1b1, Sec11a, Lamtor1, Gclc, Kifc1, Fbln5, Sgta, Pttg1ip, Coa5, Tram1, Aifm1, Tmem14c,
Wbp2, Slc25a3, Dnaja2, Rida, Zfp36, Sparc, Tst, Mrps33, Crym, Cib1, Usp5, Slc19a1, Rpl6, Ltbp4, Tagln2, Ldha, Hcfc1r1, Fxyd2, Serf2, Fth1, Pfdn5, Vdac2, Fmo1, Epcam, Ppp1cb,
Iah1, Mcrip2, Lamp1, Zfp36l2, Cox5a, Rbp1, Glmp, Tomm22, Uso1, Higd2a, Akr1a1, LOC302085, Stmn1, Slc22a18, Dcxr, Atp6v0e2, Nit2, Trappc1, Kgd4, Prdx1, Psmb3, Adss2, Idh3g, Psmb7, Sub1,
Dpp4, Sdcbp, Dstn, Anxa1, Nit1, Cox7b, Gpx3, Gucy1b2, Aadat, Cyb5a, Rps6, Pnpla2, Rps15, Nnt, Krt7, Tff3, Hmgn1, Ldhb, Tubb4b, Rab29, Furin, Acadm, Txn1, Cuta, Cltc,
RGD1564906, Pah, Rpl10, Mrps23, Mpc1, RT1-Da, Plac8, Copa, Crtap, Pgam1, Tbca, Selenof, Micos10, Taldo1, Bdh2, Smim7, Myh9, Mrfap1, Gspt1, C18h18orf32, Rab11a, Adi1, Ppp1cc, Btg2, Pccb,
Smpd1, Dram2, Rps11, Eif4g2, Tprg1l, Itpa, Nme2, Galnt11, Hexa, Sephs2, Gabarap, Atp5f1c, Clk4, Ephx2, Mrpl15, Samm50, Hadhb, Comt, Acox1, Nherf1, Acat1, Inmt, Kiaa1191, Pnp, Cops9,
Mrps12, Snw1, Snx6, Mtmr6, Cox14, Bsg, Acta2, Mccc1, Lrp2, Cox7a2l, Khk, Rack1, Lrpap1, Atp5po, Csrp1, Phpt1, Wls, Wfdc2, Dusp7, Cd74, Sec31a, Ldhal1, Hspe1, Acsm2, Slc22a2,
Mtch2, Psph, Col4a5, Lactb2, LOC690109, Nipsnap1, St3gal6, Rps3a, Defb1, Tsc22d1, Atp5mc1, Abhd14b, Etnk1, Mcee, Rnasek, Ndufb5, Thnsl2, Cxcl12, Atp5f1a, Odc1, Mtmr11, Cryab, Dio1, Zfand6, Fbp1,
Mdh2, Retsat, Phb2, Ndufs7, Agxt2, Rps20, S100a4, Dnpep, Npc2, Tbce, Plpp2, RGD1561181, Apoo, Serp1, Acy1, Cd63, Sft2d1, Txndc15, Rbm39, Mrpl17, Hspa8, Uqcrc2, Hsd11b2, Cltrn, Cstb,
Esd, Scoc, Eif4a1, Rpl32, Tmed2, Bola3, Calm2, Degs1, Snx3, Rexo2, Ssr2, Snx5, Ctbp1, Cmpk1, Glb1, Decr1, G0s2, Atp5mc2, Cryz, Nrep, Tpm4, Osgin1, Ndufb8, Ndufa5, Gstp1,
Col4a1, Ethe1, Gnb1, Slc3a1, Ndfip1, Atp5mc3, Grpel1, Mrps25, Sostdc1, Ndrg1, Gdi2, Srsf5, Selenop, Ugdh, Sdhb, Rpl23, Nap1l4, Tmem176a, Mif
